# ETC-206_SK-MEL-2

Organism: Homo sapiens
Source: Harmonizome dataset Tahoe Therapeutics Tahoe 100M Perturbation Atlas
Set type: drug perturbation
Association: gene-drug perturbation associations by differential expression of gene following drug perturbation
Measurement: gene expression by RNA-seq

ETC-206 perturbation in SK-MEL-2 cell line (Tahoe Therapeutics)

Increased expression (100):
HSP90AA1, HSP90AB1, DST, NLGN1, ENO1, CENPF, IMMP2L, NPM1, PARP14, SPTBN1, NRG3, HDAC9, RPS3, IFI44L, FRMD4A, GOLGB1, HNRNPU, ANGPTL4, HSPA8, AHNAK, EIF3A, DNAJC5, IGF1R, FMN1, RNF213,
STAT1, NAV2, RPL3, POTEF, WWTR1, PPFIBP1, LRMDA, ZBTB20, HNRNPA2B1, ASPH, FBXL17, ASPM, KTN1, NFE2L1, HSPD1, MKI67, SYNE2, NRP2, EIF2AK2, SET, CTNNB1, EHBP1, ATRX, TPM3, HNRNPA1,
PRRC2C, ADAR, ENAH, UTRN, DNAJA1, CTSB, PTPRG, UBASH3B, SFPQ, CCT6A, CHST11, MBNL1, SRRM2, IFIH1, ARID1B, SAMD9, AMOTL1, EFNA5, DNAH14, IFI16, PLEKHA4, ANXA5, MAML2, SP100, XRCC6,
DNAJB6, CSDE1, EIF4G1, MAGI2, CTSL, PHF14, RASAL2, RNF144A, NAALADL2, ZMIZ1, AKAP9, PCM1, PLSCR1, HDAC4, ERC2, SON, BACE2, AUTS2, CBX3, SOX6, THRAP3, GRID2, IFIT3, NAP1L1, SSH1

Decreased expression (100):
- GAPDH (glyceraldehyde-3-phosphate dehydrogenase)
- FN1 (fibronectin 1)
- HSPA5 (heat shock protein family A (Hsp70) member 5)
- VIM (vimentin)
- NDRG1 (N-myc downstream regulated 1)
- RPL35A (ribosomal protein L35a)
- SREBF2 (sterol regulatory element binding transcription factor 2)
- FTL (ferritin light chain)
- HSP90B1 (heat shock protein 90 beta family member 1)
- MAP1LC3B (microtubule associated protein 1 light chain 3 beta)
- RAB7A (RAB7A, member RAS oncogene family)
- ERO1A (endoplasmic reticulum oxidoreductase 1 alpha)
- WSB1 (WD repeat and SOCS box containing 1)
- RPLP1 (ribosomal protein lateral stalk subunit P1)
- RPS6 (ribosomal protein S6)
- RPL38 (ribosomal protein L38)
- HMGA1 (high mobility group AT-hook 1)
- VDAC1 (voltage dependent anion channel 1)
- GOLGA4 (golgin A4)
- ANKRD1 (ankyrin repeat domain 1)
- TMSB10 (thymosin beta 10)
- SETD5 (SET domain containing 5)
- MT2A (metallothionein 2A)
- ELL2 (elongation factor for RNA polymerase II 2)
- CLIC4 (CLIC family member 4)
- GARS1 (glycyl-tRNA synthetase 1)
- TPT1 (tumor protein, translationally-controlled 1)
- RPS24 (ribosomal protein S24)
- RTN4 (reticulon 4)
- MAP4 (microtubule associated protein 4)
- RPS23 (ribosomal protein S23)
- WDR45B (WD repeat domain 45B)
- SLC25A36 (solute carrier family 25 member 36)
- GBE1 (1,4-alpha-glucan branching enzyme 1)
- ADAM17 (ADAM metallopeptidase domain 17)
- BRWD3 (bromodomain and WD repeat domain containing 3)
- RPL8 (ribosomal protein L8)
- LOC112694756 (uncharaterized LOC112694756)
- RPL11 (ribosomal protein L11)
- KMT2E (lysine methyltransferase 2E (inactive))
- RPS21 (ribosomal protein S21)
- PPFIA1 (PPFI scaffold protein A1)
- RPS16 (ribosomal protein S16)
- GLS2 (glutaminase 2)
- KAZN (kazrin, periplakin interacting protein)
- MARK3 (microtubule affinity regulating kinase 3)
- CXCL8 (C-X-C motif chemokine ligand 8)
- SPAG9 (sperm associated antigen 9)
- ESYT2 (extended synaptotagmin 2)
- RPLP2 (ribosomal protein lateral stalk subunit P2)
- RPS15 (ribosomal protein S15)
- RPL34 (ribosomal protein L34)
- SNX9 (sorting nexin 9)
- TTC3 (tetratricopeptide repeat domain 3)
- NF1 (neurofibromin 1)
- BCAS3 (BCAS3 microtubule associated cell migration factor)
- TPD52 (tumor protein D52)
- RPL12 (ribosomal protein L12)
- RLF (RLF zinc finger)
- NAMPT (nicotinamide phosphoribosyltransferase)
- IER3 (immediate early response 3)
- RACK1 (receptor for activated C kinase 1)
- S100A9 (S100 calcium binding protein A9)
- BHLHE40 (basic helix-loop-helix family member e40)
- YEATS2 (YEATS domain containing 2)
- RPS29 (ribosomal protein S29)
- ZFAND3 (zinc finger AN1-type containing 3)
- RBPJ (recombination signal binding protein for immunoglobulin kappa J region)
- FYN (FYN proto-oncogene, Src family tyrosine kinase)
- RPL28 (ribosomal protein L28)
- RPS5 (ribosomal protein S5)
- PHLDA1 (pleckstrin homology like domain family A member 1)
- IARS1 (isoleucyl-tRNA synthetase 1)
- RBM39 (RNA binding motif protein 39)
- RPLP0 (ribosomal protein lateral stalk subunit P0)
- UPP1 (uridine phosphorylase 1)
- SEC24A (SEC24 homolog A, COPII component)
- TFG (trafficking from ER to golgi regulator)
- OXSR1 (oxidative stress responsive kinase 1)
- RHEB (Ras homolog, mTORC1 binding)
- ZMYND8 (zinc finger MYND-type containing 8)
- RABGEF1 (RAB guanine nucleotide exchange factor 1)
- FOXO3 (forkhead box O3)
- KDM5B (lysine demethylase 5B)
- SNU13 (small nuclear ribonucleoprotein 13)
- SERPINE1 (serpin family E member 1)
- UBC (ubiquitin C)
- NT5C3A (5'-nucleotidase, cytosolic IIIA)
- PTTG1IP (PTTG1 interacting protein)
- TRPC4AP (transient receptor potential cation channel subfamily C member 4 associated protein)
- RAB1A (RAB1A, member RAS oncogene family)
- MMP12 (matrix metallopeptidase 12)
- CANX (calnexin)
- KDM3A (lysine demethylase 3A)
- PIK3C2A (phosphatidylinositol-4-phosphate 3-kinase catalytic subunit type 2 alpha)
- TXNRD1 (thioredoxin reductase 1)
- ELF2 (E74 like ETS transcription factor 2)
- RPS11 (ribosomal protein S11)
- EMP1 (epithelial membrane protein 1)
- ANK2 (ankyrin 2)
